# BRD-K84924563_6-diazo-5-oxo-l-norleucine_MCF7_6.0_h_40.0_um

Organism: Homo sapiens
Source: Harmonizome dataset LINCS L1000 CMAP Signatures of Differentially Expressed Genes for Small Molecules
Set type: small molecule perturbation
Association: gene-small molecule associations by differential expression of gene following small molecule perturbation
Measurement: gene expression by L1000 assay

Increased expression (12):
- PLS1 (plastin 1)
- JAG1 (jagged canonical Notch ligand 1)
- PRKAR2B (protein kinase cAMP-dependent type II regulatory subunit beta)
- LYN (LYN proto-oncogene, Src family tyrosine kinase)
- SERPINB2 (serpin family B member 2)
- ARHGAP29 (Rho GTPase activating protein 29)
- CD9 (CD9 molecule)
- MPZL2 (myelin protein zero like 2)
- TFPI2 (tissue factor pathway inhibitor 2)
- PLK2 (polo like kinase 2)
- CADM1 (cell adhesion molecule 1)
- TNFSF10 (TNF superfamily member 10)

Decreased expression (10):
1060P11.3 ANXA6 ATP6V0E1 CD99 CHI3L1 FAR2 FERMT2 RPL27A RPL37A UCP2
